# LJP007 HT29 24H-dasatinib-0.04

Organism: Homo sapiens
Source: Enrichr library LINCS L1000 Chem Pert
Set type: genes differentially expressed after treatment with a drug or compound
Resource: https://clue.io/

Up-regulated or higher (48):
ADAMTS1 ALOX5AP AMIGO2 ARHGAP32 ASS1 BBS1 CA12 CCNG2 CD24 CITED2 CRISP3 CTSG DAB2 DDX17 DDX3Y DEFB1 DSP EIF1AY EPHX1 ERBB3 FGFR2 GAS1 GDF15 GNG11 GPNMB
GREM1 HAL KDM5D LGALS3 LGALS3BP MVP PDZK1IP1 PPIC PTGIS QPRT RAB11FIP1 RNASE1 RPS4Y1 SELENBP1 SESN1 SOX4 SPATA20 SQSTM1 TACSTD2 THBS2 TMX4 TUBA1A WFDC2

Down-regulated or lower (45):
FABP5, RPA3, ID3, ID1, AQP1, PAWR, TNFAIP6, MSH6, RBM34, TM4SF1, IL13RA2, MRPS16, POLE2, LTF, H2BC8, ADAM28, PDLIM1, SMAD3, TCTN1, MYBPC1, IFRD2, ARPP19, NELL2, CD34, MALL,
PXMP2, FOSL1, HSPH1, GJA1, MTERF3, CDC42, XIST, PDE4DIP, HBEGF, SLN, CXCL14, GRIA2, HBB, IGHM, CD59, ANXA1, ME1, KRT16, SCG2, LPAR6
